Organism: Homo sapiens
Source: Harmonizome dataset LINCS L1000 CMAP Signatures of Differentially Expressed Genes for Small Molecules
Set type: small molecule perturbation
Association: gene-small molecule associations by differential expression of gene following small molecule perturbation
Measurement: gene expression by L1000 assay

Increased expression (164):
1060P11.3, ABCC1, ABHD4, ACKR3, ACTA2, ACTG2, ADD3, AOPEP, ARID5B, ATP5MC2, ATP9A, BAZ2B, BBS1, BRD8, BSG, CADM1, CALCOCO1, CBLB, CBR3, CCDC28A, CCNG1, CDH3, CDK19, CLN3, CLU,
CNN1, COCH, COL2A1, COL3A1, COL4A5, CRYAB, CTDSP2, DAPK1, DCN, DEPTOR, DNAJB2, DSG2, DSP, EFEMP1, EFHC1, EGFR, EIF3F, FAM117A, FAM13B, FAXDC2, FBLN1, FHL1, FNBP1, FOXO4, FTH1,
FXR1, GAB2, GABARAPL1, GAS1, GLS, GLUL, GOLGB1, GPNMB, GPX3, GRN, HBP1, HECA, HLA-DQA1, HMOX1, HOXA5, HSD17B11, HSPA1A, HSPA4L, HSPA8, HSPB1, HSPB8, IGBP1, IGF1R, IGFBP3, ITGAV,
KIZ, KRT14, KRT17, LAMB2, LETMD1, LITAF, LMOD1, LRRC1, MAGED2, MATN2, MEIS2, MID1, MINK1, MN1, MXI1, MYCN, MYL9, MYLK, N4BP2L1, NBR1, NHERF1, NUMA1, NUPR1, OFD1, OGT,
OPTN, OS9, OXTR, P3H2, P4HTM, PALLD, PBX1, PBXIP1, PDCD4, PDGFC, PDLIM1, PERP, PHF1, PIK3R3, PKIG, PLCB4, PLXNB2, PNRC1, PROM1, PRUNE2, PSAP, QPRT, RABGAP1L, RARRES1, RCN1,
RELN, RFX5, RIOK3, RPL31, SERPINH1, SH3BGRL, SIDT2, SNHG32, SOX4, SQSTM1, SSBP2, ST13, ST6GALNAC2, SULT1A1, SYF2, TAGLN, TAX1BP1, TFDP2, TIMP2, TMEM45A, TMT1A, TNFSF10, TOX, TPM1, TPP1,
TTC28, TTC3, TUFT1, TUSC3, UBA7, UBE4B, UCP2, USP9X, VNN1, VPS13B, VPS28, WDTC1, YPEL5, ZMIZ1

Decreased expression (154):
ABCE1, ACSL1, AGTR1, AKAP12, ALDH1A3, AREG, ASPH, BNIP3, C1QBP, CAD, CBFB, CCND1, CCND3, CD36, CDC25A, CDC6, CEP15, CEP170, CHST2, COL10A1, CXCL1, CXCL3, CXCL8, DKC1, DKK1,
DTL, DUSP4, DUSP5, DUSP6, EBP, EEF1E1, EGR3, EIF2S1, EIF4E, EIF4EBP1, ELK3, EMG1, EMP1, ENPP1, EPHA2, EREG, ETV1, ETV5, EXOSC2, F2RL1, FABP5, FEN1, FOSL1, FTSJ1, G0S2,
GART, GINS1, GINS2, HAS2, HMGA1, HMGA2, HNRNPAB, ICMT, ID1, IER3, IFRD2, IL1B, ITGB5, JUN, LPXN, MALL, MAP4K4, MCL1, MCM3, MCM4, MCM5, MCM6, MLPH, MMD, MMP1,
MRPL15, MRPS16, MSX1, MTHFD1, MYC, NAV3, NME1, NOLC1, NOP16, NRN1, NRP1, NT5E, NXT1, PAICS, PCNA, PDE4B, PHLDA1, PHLDA2, PLAU, PLAUR, PNP, POLE2, PRMT1, PTGS2, PTPN12,
PTX3, PUS7, RANBP1, RFTN1, RHOH, RPS4Y1, RRM2, RRS1, RUVBL1, RXYLT1, S100P, SDC1, SDF2L1, SERPINB2, SH2B3, SIGMAR1, SLC16A3, SLC20A1, SLC25A15, SLC35F2, SLC43A3, SMAGP, SNAI2, SNRPB, SOX9,
SPRY2, SPRY4, SRGN, SRM, SRPX, SRSF7, STEAP1, STX1A, SYNCRIP, TARBP1, TCL1A, TFDP1, TFF1, TFPI2, TGFA, TGFBR2, TIMM8B, TIPARP, TIPIN, TM4SF1, TMEM158, TSC22D2, TUBB2A, UAP1, UCHL5,
UPP1, VCAN, VRK1, ZWINT

Gene list: BRD-A19500257_geldanamycin_HME1_24_h_0.37_um
